# CPC006 WSUDLCL2 6H-imd 0354-10.0

Organism: Homo sapiens
Source: Enrichr library LINCS L1000 Chem Pert
Set type: genes differentially expressed after treatment with a drug or compound
Resource: https://clue.io/

Up-regulated or higher (109):
ABR, ADAM28, AK2, AKIRIN2-AS1, ALDH7A1, ANKRD27, AP2S1, APOOL, ARID5B, ASCL1, ASGR1, ATP6V0C, BBLN, BCKDHB, C2CD5, C2orf68, C5, CA14, CAST, CBLL1, CCL18, CCND2, CDH3, CEP104, CEP76,
CHAC1, CHERP, COPS8, CPD, CRYGB, CYP2E1, DDR2, DECR2, DHX38, DNMT1, DRD2, DUSP3, DYNC2LI1, EFHD1, EFR3B, EHBP1, EI24, ENTREP3, ERG, ESYT1, ETAA1, FBXO9, FMO5, FOXD2, FSD1,
GAD2, GAPDH, GCLC, GOSR2, GPD2, GPRASP3, GRIK1, HIGD1B, HUNK, HUS1, IDUA, IFNAR1, ILF3, INE1, ITGA2, ITPR1, JAG2, JMJD7, KCNQ2, KIR3DL1, LAMP2, LUM, MAPRE3, MEST, MLEC,
MRM2, MVB12B, NAV2, NCAM1, NPAS1, NPEPL1, OGT, PCNA, PDE4DIP, PKLR, PLCE1, PPARG, PPP1R14B, PPP6R1, PROM1, REEP4, RELB, RPA1, SFRP1, SMC1A, SULT1E1, TAX1BP1, TEAD3, TMEM156, TRIM13,
TUBB6, TXNRD1, UBE2C, UCP3, USP15, WFDC8, YME1L1, ZNF132, ZNF451

Down-regulated or lower (75):
- ADGRB3 (adhesion G protein-coupled receptor B3)
- ADGRE5 (adhesion G protein-coupled receptor E5)
- ADPRH (ADP-ribosylarginine hydrolase)
- AGBL5 (AGBL carboxypeptidase 5)
- ANKRA2 (ankyrin repeat family A member 2)
- ANO10 (anoctamin 10)
- ARL4C (ARF like GTPase 4C)
- ASMT (acetylserotonin O-methyltransferase)
- ATP5F1E (ATP synthase F1 subunit epsilon)
- ATP6V1D (ATPase H+ transporting V1 subunit D)
- AZGP1 (alpha-2-glycoprotein 1, zinc-binding)
- BANF1 (barrier to autointegration nuclear assembly factor 1)
- BBLN (bublin coiled coil protein)
- CASKIN2 (CASK interacting protein 2)
- CD59 (CD59 molecule (CD59 blood group))
- CD82 (CD82 molecule)
- CDK5RAP3 (CDK5 regulatory subunit associated protein 3)
- CDK7 (cyclin dependent kinase 7)
- CENPM (centromere protein M)
- CHMP6 (charged multivesicular body protein 6)
- CNOT4 (CCR4-NOT transcription complex subunit 4)
- COBLL1 (cordon-bleu WH2 repeat protein like 1)
- COPA (coat protein complex I subunit alpha)
- COPZ2 (coat protein complex I subunit zeta 2)
- CORO1A (coronin 1A)
- CSTF1 (cleavage stimulation factor subunit 1)
- CTTN (cortactin)
- DDX60 (DExD/H-box helicase 60)
- DICER1 (dicer 1, ribonuclease III)
- DNPH1 (2'-deoxynucleoside 5'-phosphate N-hydrolase 1)
- DOHH (deoxyhypusine hydroxylase)
- DPP6 (dipeptidyl peptidase like 6)
- DPY19L2P2 (DPY19L2 pseudogene 2)
- DUSP10 (dual specificity phosphatase 10)
- DVL2 (dishevelled segment polarity protein 2)
- EED (embryonic ectoderm development)
- EGR1 (early growth response 1)
- ETS2 (ETS proto-oncogene 2, transcription factor)
- ETV6 (ETS variant transcription factor 6)
- EVA1B (eva-1 homolog B)
- FASTKD5 (FASTK mitochondrial RNA regulator 5)
- FPGT (fucose-1-phosphate guanylyltransferase)
- GATA1 (GATA binding protein 1)
- GNAS (GNAS complex locus)
- GNPDA1 (glucosamine-6-phosphate deaminase 1)
- GRN (granulin precursor)
- HNRNPL (heterogeneous nuclear ribonucleoprotein L)
- IGFBP1 (insulin like growth factor binding protein 1)
- IGFBP2 (insulin like growth factor binding protein 2)
- INPP1 (inositol polyphosphate-1-phosphatase)
- KDSR (3-ketodihydrosphingosine reductase)
- KNOP1 (lysine rich nucleolar protein 1)
- LDB3 (LIM domain binding 3)
- LINC00652 (long independently transcribed non-coding RNA 652)
- LPGAT1 (lysophosphatidylglycerol acyltransferase 1)
- MELK (maternal embryonic leucine zipper kinase)
- NCK2 (NCK adaptor protein 2)
- NSUN5P1 (NSUN5 pseudogene 1)
- PACSIN3 (protein kinase C and casein kinase substrate in neurons 3)
- PDIA6 (protein disulfide isomerase family A member 6)
- PEA15 (proliferation and apoptosis adaptor protein 15)
- PGRMC1 (progesterone receptor membrane component 1)
- PLA2G15 (phospholipase A2 group XV)
- PRKACA (protein kinase cAMP-activated catalytic subunit alpha)
- PTPRK (protein tyrosine phosphatase receptor type K)
- QTGAL (queuosine-tRNA galactosyltransferase)
- RAB11FIP2 (RAB11 family interacting protein 2)
- RNPS1 (RNA binding protein with serine rich domain 1)
- SDHB (succinate dehydrogenase complex iron sulfur subunit B)
- SMNDC1 (survival motor neuron domain containing 1)
- SPEN (spen family transcriptional repressor)
- USP6NL (USP6 N-terminal like)
- UTP25 (UTP25 small subunit processome component)
- ZNF862 (zinc finger protein 862)
- ZSCAN12 (zinc finger and SCAN domain containing 12)
